Gene list: DNAAF1
Species: Homo sapiens
Database: Harmonizome dataset LINCS L1000 CMAP CRISPR Knockout Consensus Signatures
Description: dynein, axonemal, assembly factor 1. The protein encoded by this gene is cilium-specific and is required for the stability of the ciliary architecture. It is involved in the regulation of microtubule-based cilia and actin-based brush border microvilli. Mutations in this gene are associated with primary ciliary dyskinesia-13.[provided by RefSeq, May 2010] (NCBI Entrez Gene Database, 123872)
Link: https://ncbi.nlm.nih.gov/gene/123872
Set type: gene perturbation
Association: gene-gene associations by differential expression of gene A following perturbation of gene B
Measurement: gene expression by L1000 assay

Increased expression (249):
SERPINA1, SSBP2, PDGFC, EPCAM, CXCL9, GNAS, FGFR3, RRAGA, KRT19, RALB, MAGEA3, NUSAP1, DNAJA3, FRZB, CKS2, AKR1C3, CDCA4, MAP7, FN1, CXCL10, IDO1, HMGN3, NDUFB6, MPZL2, CHAC1,
ANOS1, CYP4B1, NPY1R, GALNT3, CDC42EP3, LEF1, HOPX, TACSTD2, SNX7, DYNLL1, PFN2, ADGRF5, FKBP1B, SCGB1A1, MYBL1, ADAM28, CLEC7A, SFTPC, ITGAE, HMGB3, CPA3, LMO3, RPA3, CHI3L1, TNS3,
CCL2, SKP2, COX7B, GSTA1, ID1, CP, CADM1, PPP1R3C, PPP3CA, ALOX5, TNFSF13B, NFATC3, F5, ATP5MG, ODC1, DPYSL3, SERPINE2, PRDX2, FGG, PHACTR2, SFTPA2, CPB1, ATP5MF, NOTCH2, IGFBP5,
MEIS1, TMSB15A, BANK1, APLP2, LYZ, HBD, RWDD1, A2M, GNG10, HHEX, PLXNC1, CDH1, HMGB2, SC5D, REXO2, CETN2, SH3BP4, ID2, ZWINT, PFDN4, NEK2, EPHA4, MECOM, RBBP8, FOCAD,
COXFA4, FGL2, TGFBI, ATP5ME, EML4, TSPAN13, TPRKB, CRISP3, H2AX, APOH, DLK1, SFTPD, TMEM126B, CLEC2B, BEX1, BGN, SNRPG, TACC3, SLC20A1, SLBP, ECHDC1, PSMA2, COMMD10, PTTG1, CTNNAL1,
GJA1, PAFAH1B1, HSD17B2, RACGAP1, LSM6, HNRNPR, RCN2, HBB, ST18, SUSD4, RANBP1, ERG, MAN2A1, TRIB2, DYNLT1, JPT2, SLC14A1, LRP2, ITGB3BP, CRIP2, AGTR1, ARNT2, CCL19, KIF18B, ANKRD49,
TXNDC9, CAAP1, EEF1E1, NPL, PRC1, FOXM1, ADARB1, KCNS3, CA9, APOA2, CHN1, NRGN, TIMELESS, AKR1C1, MSMB, PCNA, METTL5, ASF1A, NDNF, CYTL1, VBP1, HEBP2, HK2, SH3YL1, MELK,
TIMM8B, CLU, KDM5D, SERPINF1, CBX1, TM4SF1, TYMS, MAD2L1, MED28, TGM2, PNN, PERP, CSTA, PHKA2, OIP5, HLA-DMB, NFE2, PTTG1IP, TPGS2, MRPL42, TSPAN12, TPSAB1, DEFA4, CENPU, PEX3,
CLEC4A, LDOC1, RDX, ASPN, APOBEC3G, TBL1XR1, MOB4, CXCL11, CCR2, P2RY13, CSE1L, IL13RA2, H2BC5, SLC2A1, SERPINA6, ANXA5, SLC30A1, LIPT1, SMYD2, NCAPD3, LDB2, AEBP1, C1QB, ATP10D, HLA-DPA1,
DCLK1, AHSG, IGF2BP3, TSPAN6, SRP9, SNAI2, PLPP3, STX6, ALB, TSPYL4, RRM2, CDKN3, GNAO1, TMEM70, TZMP1, STEAP3, AASDHPPT, CEP15, CDK1, PLS1, PPP2R3C, PDCD10, TMPO, C1orf174

Decreased expression (249):
CXCL8, RNF167, CRYAB, LCN2, CXCL5, CXCL1, ASS1, TPM2, SLC12A2, TFF1, APOD, KRT14, S100A7, MVP, PDZK1IP1, PTGES, ALDH1A3, BMP4, BAX, TNFAIP3, AKAP12, AZGP1, ISG15, RAB11FIP1, SORBS1,
RCAN1, PLAUR, CARMIL1, AKAP8, LCP1, CLTB, MT1X, CRK, CA12, KLK10, FCGBP, PLIN3, CCL20, GPR137B, SLC1A1, CALML5, RARRES1, BST2, SPRED2, IFITM1, SRC, METRN, IGFBP2, AREG, IER3,
ZNF91, ETFB, KLF9, MX1, SYNM, ISG20, EREG, LGALS4, WIPI1, TNIP1, CXCL3, TIMP4, KLF6, PDCD4, KRT20, EIF5, POLDIP2, AKR1B10, ADAMTS5, DLST, SPRY2, HSPA2, CRABP2, EEF1A2, ZMAT3,
ATF3, BMP2, SLC26A3, RETREG1, TPM4, MYO6, FAR2, SLC67A1, MT1M, FPGS, PDZD2, KDELR3, TSPO, PIP, PUF60, EIF4EBP1, IFITM2, PLA2G2A, CXCL14, HMOX1, MAL, IFI6, CEACAM7, CXCL2, BIK,
PI3, HSPB1, TRIM16, MGLL, GSDME, TNFRSF10B, MAFF, SLC4A4, TMED9, CRABP1, GABARAPL1, AOC1, SPATA20, ABCG2, DHRS3, BIN1, ABCA8, PAPSS2, TMOD1, BPHL, APOBEC3B, JUND, SEMA3B, IFITM3, FGF1,
SCGB2A2, F12, TWF2, LIF, DDX11, IFI35, SOX10, TUBB2A, DNAJC7, LEFTY1, CES1, EIF2S3, NVL, NES, FOSB, CLIP2, ADA, KLK5, EGR3, MUC2, IFIT1, MUC13, BCL3, HEY1, H1-0,
BSG, HIGD2A, RABAC1, IL36G, SYBU, RTN2, BAALC, EFNA1, ATP10B, CTSS, CERS6, FAM171A1, FSD1, SERPINB1, OPTN, PSMD3, PMP2, DEFB1, RELB, TRIP10, PFKFB3, ABCC3, NRCAM, HBEGF, NAT1,
OASL, PSAP, RSL1D1, IFIT3, SRPX2, MCAM, EDN3, STMN2, HERC6, ADORA2B, ZIC1, E2F2, PRSS8, MAP3K8, DNAJB2, THBS4, NAV2, CSRP1, GPX4, POF1B, DRAM1, POLR2I, CDKN1A, NFKBIA, TUBB2B,
GRINA, DPEP1, SLC12A8, PER1, ISLR, NSMF, ATF4, ACOX2, NDRG4, LAMA2, EPN2, PENK, FABP1, UGT2B15, S100B, DST, CHRDL1, CDH17, PLP1, TPCN1, KLK11, FOSL2, SLAMF7, EEF1D, LITAF,
MMD, PACSIN2, ZG16, MFAP5, MCTP1, LRP4, IRF7, GPRC5A, MT1HL1, SYT17, PADI2, TRAPPC3, GNAL, TCP11L1, SQSTM1, PRSS21, NTRK2, JMJD6, MYBPC1, BRD4, TRIP6, DDR2, SLC26A2, XAF1
